Organism: Homo sapiens
Source: Harmonizome dataset Tahoe Therapeutics Tahoe 100M Perturbation Atlas
Set type: drug perturbation
Association: gene-drug perturbation associations by differential expression of gene following drug perturbation
Measurement: gene expression by RNA-seq

Increased expression (100):
- FGFR2 (fibroblast growth factor receptor 2)
- PTPN12 (protein tyrosine phosphatase non-receptor type 12)
- LOC112694756 (uncharaterized LOC112694756)
- FLNA (filamin A)
- DDX1 (DEAD-box helicase 1)
- PDE10A (phosphodiesterase 10A)
- ELL2 (elongation factor for RNA polymerase II 2)
- COL7A1 (collagen type VII alpha 1 chain)
- CEACAM5 (CEA cell adhesion molecule 5)
- ITPR3 (inositol 1,4,5-trisphosphate receptor type 3)
- SIPA1L3 (signal induced proliferation associated 1 like 3)
- EP400 (E1A binding protein p400)
- NFIX (nuclear factor I X)
- NPSR1 (neuropeptide S receptor 1)
- SDC4 (syndecan 4)
- RPS16 (ribosomal protein S16)
- CD2AP (CD2 associated protein)
- FRMD6 (FERM domain containing 6)
- CD46 (CD46 molecule)
- ACTN4 (actinin alpha 4)
- H1-0 (H1.0 linker histone)
- CORO1C (coronin 1C)
- MSI2 (musashi RNA binding protein 2)
- SMURF1 (SMAD specific E3 ubiquitin protein ligase 1)
- ZFP36 (ZFP36 zinc finger CCCH-type)
- ADARB1 (adenosine deaminase RNA specific B1)
- MNT (MAX network transcriptional repressor)
- RASA2 (RAS p21 protein activator 2)
- AHNAK (AHNAK nucleoprotein)
- ZNF292 (zinc finger protein 292)
- POM121 (POM121 transmembrane nucleoporin)
- LUC7L3 (LUC7 like 3 pre-mRNA splicing factor)
- ACBD3 (acyl-CoA binding domain containing 3)
- LARP4B (La ribonucleoprotein 4B)
- RORA (RAR related orphan receptor A)
- RPS2 (ribosomal protein S2)
- APLP2 (amyloid beta precursor like protein 2)
- PAFAH1B1 (platelet activating factor acetylhydrolase 1b regulatory subunit 1)
- KLF6 (KLF transcription factor 6)
- RPL4 (ribosomal protein L4)
- RNASE12 (ribonuclease A family member 12 (inactive))
- SLC6A6 (solute carrier family 6 member 6)
- SHB (SH2 domain containing adaptor protein B)
- AFF1 (ALF transcription elongation factor 1)
- TRPM7 (transient receptor potential cation channel subfamily M member 7)
- SPAG9 (sperm associated antigen 9)
- MORF4L2 (mortality factor 4 like 2)
- HUWE1 (HECT, UBA and WWE domain containing E3 ubiquitin protein ligase 1)
- MT1X (metallothionein 1X)
- AP1S3 (adaptor related protein complex 1 subunit sigma 3)
- KPNB1 (karyopherin subunit beta 1)
- KRT18 (keratin 18)
- BDP1 (BDP1 general transcription factor IIIB subunit)
- PELP1 (proline, glutamate and leucine rich protein 1)
- TMEM259 (transmembrane protein 259)
- FLNB (filamin B)
- FOCAD (focadhesin)
- SUPT6H (SPT6 homolog, histone chaperone and transcription elongation factor)
- CNOT1 (CCR4-NOT transcription complex subunit 1)
- SPTBN1 (spectrin beta, non-erythrocytic 1)
- CARS1 (cysteinyl-tRNA synthetase 1)
- PRG2 (proteoglycan 2, pro eosinophil major basic protein)
- CAMKMT (calmodulin-lysine N-methyltransferase)
- IQSEC1 (IQ motif and Sec7 domain ArfGEF 1)
- SLC4A7 (solute carrier family 4 member 7)
- TMTC2 (transmembrane O-mannosyltransferase targeting cadherins 2)
- VGF (VGF nerve growth factor inducible)
- SEC14L2 (SEC14 like lipid binding 2)
- ANKMY2 (ankyrin repeat and MYND domain containing 2)
- MKNK2 (MAPK interacting serine/threonine kinase 2)
- APP (amyloid beta precursor protein)
- HMGA1 (high mobility group AT-hook 1)
- LIMCH1 (LIM and calponin homology domains 1)
- FHIT (fragile histidine triad diadenosine triphosphatase)
- CEACAM6 (CEA cell adhesion molecule 6)
- TIMP2 (TIMP metallopeptidase inhibitor 2)
- DIPK1A (divergent protein kinase domain 1A)
- SOX9 (SRY-box transcription factor 9)
- SAFB2 (scaffold attachment factor B2)
- CDK5RAP3 (CDK5 regulatory subunit associated protein 3)
- ST6GAL1 (ST6 beta-galactoside alpha-2,6-sialyltransferase 1)
- TPST1 (tyrosylprotein sulfotransferase 1)
- SUPT5H (SPT5 homolog, DSIF elongation factor subunit)
- CLSTN1 (calsyntenin 1)
- DIP2C (DIP2 acetate--CoA ligase C (putative))
- MINK1 (misshapen like kinase 1)
- DYNC1I2 (dynein cytoplasmic 1 intermediate chain 2)
- PUM2 (pumilio RNA binding family member 2)
- LPCAT1 (lysophosphatidylcholine acyltransferase 1)
- SMARCC1 (SWI/SNF related BAF chromatin remodeling complex subunit C1)
- CEMIP (cell migration inducing hyaluronidase 1)
- GPRC5A (G protein-coupled receptor class C group 5 member A)
- UBE3A (ubiquitin protein ligase E3A)
- GMDS (GDP-mannose 4,6-dehydratase)
- RALY (RALY heterogeneous nuclear ribonucleoprotein)
- SYT1 (synaptotagmin 1)
- RPL13A (ribosomal protein L13a)
- GFPT2 (glutamine--fructose-6-phosphate transaminase 2)
- CMC2 (C-X9-C motif containing 2)
- YBX3 (Y-box binding protein 3)

Decreased expression (100):
IGFBP3 VIM TGFBI CXCL8 FN1 GAPDH HSP90B1 HLA-B TIMP3 B2M POTEF HSPA5 PDIA3 ZC3HAV1 F3 SERPINE2 COL6A1 CD44 MAP1B ENO1 HYCC1 CDH13 IL6 TMEM158 CALD1
MT2A SEPTIN7 CALR CANX CALU UBC STC1 TPT1 NAV1 TRIO IGFBP7 SEC31A GLIS3 LOX PDIA6 AKAP9 SOD2 SERPINE1 TENT5A S100A10 FNDC3B P4HA1 GBE1 ASPH PHLDA1
ZSWIM6 TOP2A EXT1 VEGFC KDELR2 ZNF395 VEGFA FTL TMSB10 KMT2C TPM4 ERC2 ACTG1 MKLN1 PGK1 ROBO1 RNF24 LMAN1 NRXN3 COG6 PKM TNS3 HLA-A CDK6 TMSB4X
PLOD1 TIMP1 SEMA5A RAI14 NR3C1 LIMS1 ZKSCAN1 FNDC3A ANXA5 RTN4 HMGA2 SPARC VDAC1 PSD3 CALM2 ITGA2 MARCKS KYNU ARF4 ALCAM COL1A2 HLA-C PTPRM RPS6 HIP1

Gene set: Bisoprolol (hemifumarate)_SW 1088
Bisoprolol (hemifumarate) perturbation in SW 1088 cell line (Tahoe Therapeutics)
